Gene list: CRCGN013_HEPG2_24H:A15
Species: Homo sapiens
Database: Harmonizome dataset Carcinogenome Chemical Perturbation Carcinogenicity Signatures
Description: methyleugenol 10.1 um perturbation at 24 h in HEPG2 (Carcinogenome)
Set type: small molecule perturbation
Association: gene-small molecule perturbation associations by differential expression of gene following small molecule perturbation
Measurement: gene expression by L1000 assay

Increased expression (35):
LCN2, HERC6, AMDHD2, CBR3, SSBP2, SMARCD2, PLCB3, PLSCR1, IFIT1, LYN, NOTCH1, EPN2, NUDT9, HLA-DRA, RPP38, MTERF3, ISG15, HERC5, FPGS, TIAM1, ADAT1, DNAJC15, MX1, ATP11B, ABHD6,
OAS2, SRC, PAF1, IFIT3, RSAD2, SLC35A3, RAB11FIP1, UBQLN2, RIGI, MX2

Decreased expression (17):
- PCNA (proliferating cell nuclear antigen)
- IARS2 (isoleucyl-tRNA synthetase 2, mitochondrial)
- SLC7A5 (solute carrier family 7 member 5)
- RAI14 (retinoic acid induced 14)
- TNFRSF21 (TNF receptor superfamily member 21)
- DHRS7 (dehydrogenase/reductase 7)
- CCNB2 (cyclin B2)
- SLC35F2 (solute carrier family 35 member F2)
- RGS2 (regulator of G protein signaling 2)
- LDHD (lactate dehydrogenase D)
- GDF15 (growth differentiation factor 15)
- NVL (nuclear VCP like)
- CD320 (CD320 molecule)
- ERC2 (ELKS/RAB6-interacting/CAST family member 2)
- ST6GALNAC2 (ST6 N-acetylgalactosaminide alpha-2,6-sialyltransferase 2)
- RNF167 (ring finger protein 167)
- GNAS (GNAS complex locus)
